Organism: Homo sapiens
Source: Enrichr library Sciplex Drug Perturbation Signatures 2025
Set type: genes differentially expressed after treatment with a drug or compound
Resource: https://jaspar.elixir.no/

Up-regulated or higher (499):
AATF, ABCC3, ABHD12, ABHD2, ACIN1, ACTR2, ADAM17, ADAR, ADGRV1, ADI1, AFG3L2, AFTPH, AGAP1, AGPAT3, AGR2, AHNAK, AK3, AK8, AKAP9, ANKRD12, ANKRD27, ANKRD28, ANKS1B, ANP32B, AOPEP,
AP4E1, APBB2, APLP2, APP, APPBP2, ARB2A, ARF3, ARFGEF2, ARHGAP12, ARHGAP21, ARHGEF28, ARID1B, ARL15, ARSD, ASAP1, ASAP2, ASH1L, ATP2A2, ATP5F1E, ATP6V1G1, ATP9A, ATRN, ATRX, ATXN1, ATXN7,
BAZ1B, BAZ2B, BCAS2, BPTF, BRWD3, BTBD2, BUD23, BZW1, CA12, CACNA1D, CALM1, CAMK2D, CAND1, CASK, CATSPER2, CBFA2T2, CBFA2T3, CCDC170, CCND1, CCNI, CCT3, CD81, CDC42BPB, CDC73, CDK5RAP2,
CDV3, CELSR2, CEP350, CERS2, CERS6, CFAP97D1, CHD6, CHD9, CHST15, CLCN3, CLDN3, CLIP1, CLTC, CLU, CNOT10, CNOT4, COBLL1, COL4A5, COPA, CSDE1, CSNK1G2, CST3, CUL3, CXXC5, CYB561,
CYRIB, DCAKD, DDX56, DENND1A, DENND4C, DHTKD1, DHX32, DHX36, DHX40, DHX9, DIP2B, DLGAP3, DNAJB12, DNAJC2, DNM2, DOCK7, DSCAM, DSG2, DSPP, DYNLL2, ECE1, EEIG1, EHBP1, EHMT1, EIF2AK2,
EIF2AK3, EIF4G1, EIPR1, ELAPOR1, ELF2, EMP2, EP300, EPPK1, ERBB3, ERC2, ESR1, EXOC4, EXOC6, EXT1, FAM117B, FAM13B, FAM168B, FAM193A, FAM20B, FAM222B, FGF13, FKBP4, FLNB, FNBP4, FOXA1,
FOXN3, FOXO3, FREM2, FTH1, FUS, FYCO1, GABPB2, GALNT6, GAPDH, GART, GATA3, GIPC1, GLCCI1, GLG1, GLRA3, GNAI2, GOLGB1, GOLPH3L, GPATCH2, GPBP1, GRHL2, GRINA, GSE1, GTF2I, GTF3C4,
H2AZ2, HCFC1, HDGF, HDLBP, HEATR6, HELZ2, HIPK3, HMGB1, HMGN1, HOMER1, HSH2D, HSP90AA1, HSP90B1, HSPA9, HSPB1, HYOU1, IBTK, IFI6, IFIT3, INPP4B, INSR, INTS1, IQGAP1, ITFG1, ITGAV,
ITGB6, IWS1, KANK2, KANSL1, KATNIP, KAZN, KCNK6, KDM2A, KDM4B, KRT80, KTN1, LAMA5, LARGE1, LATS1, LMF1, LRBA, LRIF1, LRP10, LRP1B, LRP8, LRPPRC, LRRFIP1, LUC7L3, LY6E, MAGT1,
MAPK8, MAPKAP1, MARCHF7, MARCKSL1, MARK2, MARK3, MAVS, MBOAT1, MBOAT7, MECOM, MECP2, MIB1, MICALL2, MIDN, MINDY2, MLXIP, MRPL13, MRPS11, MRTFB, MSH3, MSI2, MT2A, MTCL2, MTDH, MTREX,
MTUS1, MYCBP2, MYO1B, MYO1E, N4BP3, NAALADL2, NAP1L1, NBAS, NCKAP5, NCOA2, NCOA3, NCOR1, NCOR2, NEBL, NEDD1, NELFCD, NEO1, NONO, NPLOC4, NRP1, NSD1, NSMCE1, NT5C2, NUP54, OAS3,
OGA, OLA1, OSBPL10, PABPC1, PAN3, PAPSS2, PARP14, PARP4, PARP9, PAWR, PBX1, PCED1B, PCNT, PDAP1, PDE4D, PDE7A, PDS5A, PHACTR2, PHACTR4, PHIP, PI4KA, PIK3CB, PKM, PLEC, PLEKHA5,
PMP22, POGZ, POLR1A, POTEF, PPM1G, PPP1R12B, PPP1R13L, PRPSAP2, PRR14L, PRRC2C, PSMA1, PSMB4, PSMB7, PSMC3, PSMD6, PTBP3, PTK2, PTMA, PTPN11, PTPN3, PTPRA, PTPRF, PTPRK, PXDN, QRICH1,
RAB1A, RAB30, RAB6A, RABEP2, RABL6, RAD51C, RAD9A, RALGAPA2, RAPH1, RARS1, RBCK1, RBM3, RBM47, RBM6, RBPJ, RERE, RIGI, RNASE12, RNF19A, RNF213, RPL11, RPL15, RPL23, RPL35, RPL37A,
RPL7, RPL7A, RPL8, RPLP0, RPLP1, RPN1, RPS11, RPS12, RPS18, RPS19, RPS2, RPS20, RPS21, RPS28, RPS3, RPS6KA3, RPS8, RPSA, RUNX1, S100A11, SAMD9, SASH1, SCCPDH, SDC4, SEC23A,
SEC62, SEC63, SECISBP2, SEL1L, SEPTIN9, SERF2, SET, SETD2, SETX, SF3B1, SH3GLB2, SH3RF1, SHISA5, SHROOM2, SIDT1, SLC12A2, SLC38A1, SLC5A6, SLC6A14, SLC7A2, SLMAP, SMG7, SMIM44, SMYD3, SOS1,
SOX4, SPATS2L, SPDEF, SPG11, SPIDR, SPPL3, SPRED2, SPTBN1, SPTLC2, SPTSSB, SQSTM1, SRRM2, SRSF11, SRSF3, ST8SIA6, STAT1, STAT2, STAU1, STX16, STX6, STXBP3, SYNE2, SYNJ2, SYT12, SYTL2,
TACC1, TANC2, TAOK3, TASOR2, TESK2, THADA, THOC7, TLN1, TM9SF3, TMBIM6, TMCC1, TMEM131, TMEM150C, TMEM245, TMEM268, TMEM44, TMSB10, TPD52L1, TRAM2, TRIM25, TRIM37, TRIM56, TRIP11, TSEN54, TTC17,
TTC21B, TTC3, TUBA1C, TUBB, TUBD1, TUG1, UBAP2, UBE2H, UBE4B, UBL3, UBL4A, UBQLN1, UBR5, UBTF, UGGT2, UNK, UNKL, USP34, USP36, USP47, UTRN, VSIG10, WAPL, WASF2, WASHC4,
WDFY3, WDR89, WNK1, WWC1, XBP1, XIAP, XPR1, XRCC5, YWHAB, ZBTB25, ZBTB46, ZBTB7A, ZC3H4, ZDHHC17, ZKSCAN1, ZMYND8, ZNF217, ZNF33A, ZNF43, ZNF609, ZNF800, ZNRF1, ZXDC, ZYG11B

Down-regulated or lower (498):
DSTN, HOOK2, IRS2, C2CD5, MXI1, PRLR, ANK3, HS6ST3, EPHA4, PIP4K2A, KIF13A, ANKS1A, RAB31, LARP4B, CLIC4, HDAC2, VTI1A, NRCAM, KNOP1, JUP, MCCC2, BICDL1, SLCO3A1, MARCHF9, RPRD2,
CEMIP2, SUMO1, RSF1, UBE2E2, PDIA5, SPTBN2, MDN1, BCAS3, CALR, CADM1, SLC30A5, SMC4, JAK2, MAP4, PITPNA, ACSL3, MAST2, GLRX3, PRR11, ZDHHC20, INTS4, STRBP, TXNDC11, RNF216, PLXNA4,
PCDH7, SENP6, PUM2, TEX10, HNRNPF, UBC, USP32, CHURC1, GREB1, VGLL4, NVL, RPS23, GLYR1, CLPTM1, UBE2D2, ULK1, SMARCA4, MAPKAPK2, MED13, ATRNL1, SHANK2, EPS15, MGAT4A, ASTN2, TBL1XR1,
EVL, METAP2, TET2, ENTREP1, XXYLT1, GNGT1, SCAI, TOP1, EXD3, NAA10, MYO16, SHROOM3, DLC1, POP7, SLTM, SLC24A3, EPB41L2, TPT1, EEF1A2, ABCB9, RPL28, DDR1, GPR137C, ERO1A, DOCK4,
DYRK1A, UACA, ZNF680, TSTD1, UBE2V2, SUCLG2, GSPT1, AKAP13, RAPGEF1, BAG3, KIF20B, FBXO21, TPR, YAP1, EPHA7, TMEM164, BMPR2, DNAJA3, NSMCE2, IGF1R, PPIG, POLR2L, OS9, LMNA, CCSER1,
VTA1, MAP3K9, CTNND2, SEMA3C, CYP1B1, NME1, SGPP1, PKP4, MACROD1, KRT8, HECTD4, GPATCH8, ABHD18, PLXNB2, GSTZ1, REEP3, SVIL, SLC9A1, NUP153, ATAD2, SULF2, IPO9, ZFAND6, RAB5A, DCDC2,
ANKRD13C, VANGL1, EIF4E, MDGA2, MACROD2, RANGAP1, ATOX1, RAD51B, SGCG, PLXDC2, HNRNPD, GNPDA1, RBM39, RMDN1, PREX1, MYL6, GREB1L, MAP3K3, NDUFC2, ADAMTS19, MPHOSPH9, SKA2, MAST4, SFXN1, YWHAE,
STRN3, GCLC, ARHGAP24, SERPINA3, TRIM26, CBX5, PRC1, FBP1, GNAS, SLC19A2, VMP1, PPP1R13B, CARHSP1, USP8, NRG3, RPL30, GALNT11, NHSL1, KIF22, DHX30, NRBP1, COX6C, NOS1AP, MAP4K5, DBF4,
MAP3K20, TLK1, KLC3, PFDN4, SLC39A6, RTF2, ERCC3, PRPSAP1, VPS54, TFF1, SDCCAG8, GPHN, GYS1, THSD4, NDUFAF2, DHCR7, DLG5, KDM2B, ACTR3, DNMBP, GAB2, LITAF, DHDDS, ESYT2, LSM14A,
LGALS12, CDK6, CALCR, FRS2, ARPC2, OSBPL2, CACNG4, STC2, JMJD1C, HERC4, SERINC5, AFF1, GPC6, RICTOR, TOP3A, SHOC2, TIAL1, LRCH3, CMC2, CNKSR3, JARID2, CTSD, ANP32A, OXR1, YTHDC1,
ASL, ANLN, SACK1B, PICALM, MED13L, CD9, FZR1, ELOC, NPAS3, LURAP1L, ATP1A4, BRIP1, TMPRSS4, PRRT3, TAF4, VCP, PFKL, SLC25A36, PHF14, SIK3, CENPP, MEGF9, DIDO1, DDX42, PUS7,
RPL10A, GFRA1, ETV3, WDR45B, DDX3X, MIA3, RASA2, HSPA8, ANKRD52, PDIA6, INHBA, SLC9A2, ADCY1, CSNK2A2, SIPA1L1, MARCHF5, MARK4, ARMC9, CPSF1, MREG, TAF3, TMLHE, SNU13, ZSWIM5, MRPS34,
NAPEPLD, EP400, ARL3, CRTC3, PARG, KIF2A, RHEB, UBA2, BTBD7, RTN4RL1, HS3ST3A1, MXD1, LONP2, FOXK2, ADGRG6, GPHRA, EZR, ATF5, PTPN14, UBA52, TPM4, GPRC5A, LDLR, USP25, VPS13B,
NFIB, ZBTB4, MAP3K5, MTMR14, PACS1, SFPQ, ATP6AP1, MED27, ATP6V0E1, HMCN1, DGKH, ZFP90, SNX1, ELP2, ANKRD11, SLC25A32, MAN1A1, RPS29, BCL2, GTF2IRD1, ZNF652, SRSF4, B4GALT1, CHD1L, SYCP2,
KNL1, RUVBL2, FRMD5, MPHOSPH10, RFX7, CTBP2, DCLK1, LDOC1, PPP2R5E, SNX24, LONRF2, CHCHD3, RPL39, DGKZ, DOCK1, FAM177A1, WWP1, SREK1, STK24, UST, SH3BP5, TMEM184A, FBXW4, SFXN2, HIF1A,
BZW2, IDH2, SHTN1, TBL1X, SRRM1, CCT5, CAMSAP2, CDYL, MFSD11, SPTAN1, ZNRF3, PDCD4, PCCA, LEO1, MAML3, RPS7, RGS6, MMS19, WWOX, MAZ, TICRR, CHLSN, YWHAZ, NBEA, ANKFY1,
CENPF, CARMIL1, ANO6, CLSTN2, LPCAT1, PDE6D, ZNRF2, NRDC, PSEN1, CSNK1G1, RASSF8, SDK1, TTF2, KDM5B, FOXK1, FGF12, TCERG1, MACF1, PUM1, RHOBTB3, RSRC1, CYFIP1, PTBP2, MGP, TPRN,
SAE1, TNFRSF10B, HIVEP3, ZDHHC21, DHX15, ATG7, GTF2F2, TUBB4B, DCPH1, DTNA, RMND1, CFAP161, SREBF2, POLR2A, MRPL19, ZMYM4, NR2F6, CRIP2, SYT10, STARD13, XPO5, XPOT, SGMS1, PARD6B, NRIP1,
TOM1L2, FRK, ZNF595, SLC1A5, NMD3, LRRFIP2, THBS1, U2SURP, PPP1R12A, ASPM, BAZ1A, SIPA1L3, GOLPH3, SLC25A19, TMTC2, PBX3, GALC, PCNX1, MRTFA, ITGB3BP, H2AC6, KMT5B, VCL, SCAMP2, AK1,
ELOF1, CUX1, TBC1D9, FRYL, CDK19, CBX4, SLC25A21, WDPCP, ZBTB35, MVD, FAU, GMDS, RNF150, MALRD1, RXRA, UBE2D3, LGALS3BP, TLE5, DGKE, SNX8, TUBA1B, NPNT, TLK2

Set: MCF7 DISULFIRAM 10UM 24H
